# LJP008 HEPG2 24H-AZ20-0.37

Organism: Homo sapiens
Source: Enrichr library LINCS L1000 Chem Pert
Set type: genes differentially expressed after treatment with a drug or compound
Resource: https://clue.io/

Up-regulated or higher (30):
SRC, BCAT1, SEMA3C, LGALS3, IER3, ATP8B4, AKAP12, ABCC3, MPO, EGR1, MKNK2, CXCL5, CDKN1A, HERPUD1, DMTF1, NOSIP, COL1A1, NRIP3, GOLGA8A, XIST, FBXO11, TPM2, ANXA1, TFPI2, NDRG1,
CRYBG1, SQSTM1, CRABP1, CTSB, SPOCK1

Down-regulated or lower (56):
SFRP1, PEX11A, KRT17, FADS1, CD24, PAEP, ZNF185, MSMO1, ALOX5, ELN, AQP1, DHCR24, MAGEA3, CETN2, FDPS, DPYSL2, KLK10, CTNND1, FGFR2, SERPINB3, MUC16, KLK11, EPHA3, HMGCS1, ETS2,
MUC4, AGT, FGG, SQLE, GCH1, C6orf62, PXMP2, RGS1, CCNE2, IL1R2, TPPP3, NAT1, PMP22, ID4, SLC1A3, NR2F2, SCARB1, SPON1, NSDHL, HIRA, ABCD3, KLF4, ID3, FXYD3, RASSF2,
HOPX, MAGEA6, RTN1, HDGFL3, CLIC5, GJA1
